Set: Mouse Astrocyte Markers (Blue Genes) PMID30811995
Species: Homo sapiens
Database: Enrichr library HDSigDB Human 2021
Study: PMID:30811995
Set type: gene signatures collected for Huntington's disease research
Resource: https://www.hdinhd.org/

Genes (272):
ABCA1, ABCA5, ABHD3, ACCS, ACMSD, ACSBG1, ADAM11, ADAM17, ADAM28, ADCYAP1R1, ADD3, ADGRG1, ADI1, ADRA2A, AFF1, AGPAT4, AKAP7, ALPK1, ANK2, APOL1, APOL2, APOL3, APOL4, ARRDC1, ASAP2,
ASIC3, ASRGL1, BAIAP2L2, BASP1, CACUL1, CADM1, CALML4, CALR4P, CATIP, CBLN4, CCDC102A, CCK, CCNF, CD38, CDC37L1, CENPO, CEP85L, CFLAR, CIB2, CLMN, COL5A3, COL7A1, COL8A1, CORT, CPNE3,
CPNE4, CPT1A, CROT, CRYBA1, CSDC2, CSPG5, CYB5R5, DAAM2, DACT1, DAZAP2, DCDC2, DDHD1, DLG5, DNAAF3, DNASE1L1, DOCK9, DOK1, DPYSL4, DRAXIN, DRC11, DSC3, DYNLRB2, DYSF, DZIP1L, ECT2L,
EDA2R, EDNRB, EFHD1, EHBP1, ELOVL2, EMP1, ENHO, ENKUR, EOGT, EVA1C, FADS2, FAH, FAM107A, FARP1, FAT1, FBN2, FBRSL1, FGD6, FJX1, FLRT1, FMN2, FOXRED2, FXYD6, FXYD6P3, FZD10,
GABRA3, GABRA5, GALM, GFAP, GFRA1, GLDN, GLRA3, GNG12, GOLM2, GPC5, GPRIN1, GPX3, GREM1, GRIN2C, GSTM1, GSTM2, GSTM5, HACL1, HAPLN1, HDAC10, HEYL, HMGCS1, HS3ST3A1, HS3ST3B1, HSF5,
HSPB8, HTRA1, ICOSLG, IGDCC4, IGFBP5, IP6K3, IQSEC3, IRAK3, ISLR2, ITPR2, JAM2, KBTBD7, KCNA6, KCND3, KCNH7, KCNJ3, KIAA1217, KIF21B, KIF5A, KLHL38, LAMC2, LAPTM4B, LDLR, LHX2, LINGO1,
LPAR4, LRGUK, LRP8, LRRC36, LRRC74B, LRRIQ3, LRRN1, LSAMP, LSS, LY6G6F, MASP2, MEIG1, MNDA, MREG, MSI2, MSTN, MT1X, MT2A, MT3, MTURN, MYO10, NCAM1, NFIB, NGFR, NLRC4,
NODAL, NOS1AP, NOTCH2, NPAS4, NPC1, NPHS1, NRIP3, NRXN1, NSL1, NWD1, NXPH3, OLFM3, PAPPA, PBXIP1, PCDH19, PDGFRL, PGM2L1, PIK3IP1, PLCB4, PLEKHH1, PLXNC1, POU2F1, PPP1R3C, PSD2, PTPRD,
PTPRT, PTPRZ1, PYHIN1, RASSF7, REC8, RGMA, RGS12, RHOBTB3, RIBC1, RNASEL, RORB, SASH1, SCUBE1, SCUBE2, SEMA4B, SEMA5A, SHISAL1, SHROOM3, SIX4, SLC12A7, SLC14A2, SLC1A3, SLC1A4, SLC25A17, SLC25A21,
SLC30A3, SLC39A12, SLC39A5, SLC6A1, SLC6A20, SLITRK1, SOAT1, SOX10, SOX6, SPAG16, SPAG17, SPARCL1, SPATA18, SRCIN1, SRRM4, SST, ST6GAL1, SULF2, SYNM, SYPL2, SYTL2, THBS2, THEM4, TIMP3, TIMP4,
TJP2, TMEM278, TP53TG5, TP73, TPRKB, TRAF4, TRIM66, TRIM67, TTC28, TTYH1, UPP1, USP54, VEGFA, VIPR2, WDR27, WNT10A, WNT7B, ZBBX, ZFP36L1, ZHX2, ZNF536, ZNRF3
